LJP006 HCC515 24H-PHA-793887-3.33
Homo sapiens, Enrichr library LINCS L1000 Chem Pert

Set type: genes differentially expressed after treatment with a drug or compound
Resource: https://clue.io/

Up-regulated or higher (88):
- MSMO1 (methylsterol monooxygenase 1)
- NUDT9 (nudix hydrolase 9)
- WFDC2 (WAP four-disulfide core domain 2)
- SLC12A2 (solute carrier family 12 member 2)
- SDC4 (syndecan 4)
- SPOCK2 (SPARC (osteonectin), cwcv and kazal like domains proteoglycan 2)
- TSC22D1 (TSC22 domain family member 1)
- FAM107A (family with sequence similarity 107 member A)
- TPP1 (tripeptidyl peptidase 1)
- ITGAV (integrin subunit alpha V)
- PLK2 (polo like kinase 2)
- COXFA4L2 (cytochrome c oxidase hypoxia associated subunit FA4L2)
- DUSP1 (dual specificity phosphatase 1)
- RSL1D1 (ribosomal L1 domain containing 1)
- DAB2 (DAB adaptor protein 2)
- DEFB1 (defensin beta 1)
- ALOX5AP (arachidonate 5-lipoxygenase activating protein)
- HSPB8 (heat shock protein family B (small) member 8)
- H1-2 (H1.2 linker histone, cluster member)
- STC1 (stanniocalcin 1)
- WDR45 (WD repeat domain 45)
- ZNF91 (zinc finger protein 91)
- TIMP3 (TIMP metallopeptidase inhibitor 3)
- ABAT (4-aminobutyrate aminotransferase)
- MINDY1 (MINDY lysine 48 deubiquitinase 1)
- PIK3R3 (phosphoinositide-3-kinase regulatory subunit 3)
- RPN2 (ribophorin II)
- EMC3 (ER membrane protein complex subunit 3)
- NXN (nucleoredoxin)
- FAM162A (family with sequence similarity 162 member A)
- TACSTD2 (tumor associated calcium signal transducer 2)
- RBKS (ribokinase)
- GPX3 (glutathione peroxidase 3)
- TMEM59 (transmembrane protein 59)
- TM4SF1 (transmembrane 4 L six family member 1)
- CYP1B1 (cytochrome P450 family 1 subfamily B member 1)
- RGCC (regulator of cell cycle)
- SPAG4 (sperm associated antigen 4)
- LAMB2 (laminin subunit beta 2)
- HSPA1A (heat shock protein family A (Hsp70) member 1A)
- F13A1 (coagulation factor XIII A chain)
- AQP1 (aquaporin 1 (Colton blood group))
- SERPINA3 (serpin family A member 3)
- SH3BGR (SH3 domain binding glutamate rich protein)
- AREG (amphiregulin)
- PALLD (palladin, cytoskeletal associated protein)
- PIEZO2 (piezo type mechanosensitive ion channel component 2)
- TNS1 (tensin 1)
- IFI27 (interferon alpha inducible protein 27)
- GLS (glutaminase)
- ITGAM (integrin subunit alpha M)
- CD93 (CD93 molecule)
- THBS4 (thrombospondin 4)
- SERPINI1 (serpin family I member 1)
- STN1 (STN1 subunit of CST complex)
- CAP2 (cyclase associated actin cytoskeleton regulatory protein 2)
- CHI3L1 (chitinase 3 like 1)
- H2BC4 (H2B clustered histone 4)
- BHMT2 (betaine--homocysteine S-methyltransferase 2)
- H2AC6 (H2A clustered histone 6)
- SLPI (secretory leukocyte peptidase inhibitor)
- CLU (clusterin)
- TES (testin LIM domain protein)
- LDOC1 (LDOC1 regulator of NFKB signaling)
- NREP (neuronal regeneration related protein)
- ARMCX3 (armadillo repeat containing X-linked 3)
- PODXL (podocalyxin like)
- SELENOP (selenoprotein P)
- HMGCS1 (3-hydroxy-3-methylglutaryl-CoA synthase 1)
- H2BC5 (H2B clustered histone 5)
- PECAM1 (platelet and endothelial cell adhesion molecule 1)
- SAMD4A (sterile alpha motif domain containing 4A)
- TGM2 (transglutaminase 2)
- MYBPC1 (myosin binding protein C1)
- CYB5R1 (cytochrome b5 reductase 1)
- SERINC3 (serine incorporator 3)
- CFB (complement factor B)
- FOLR1 (folate receptor alpha)
- MAF (MAF bZIP transcription factor)
- SOX9 (SRY-box transcription factor 9)
- PI3 (peptidase inhibitor 3)
- EFNB2 (ephrin B2)
- H4C8 (H4 clustered histone 8)
- KDM3A (lysine demethylase 3A)
- CCND1 (cyclin D1)
- MAGED2 (MAGE family member D2)
- TP53I3 (tumor protein p53 inducible protein 3)
- TNFSF10 (TNF superfamily member 10)

Down-regulated or lower (186):
ANP32B, ANP32E, APOBEC3B, ASF1B, ASPM, ATAD2, AURKA, AURKB, BARD1, BIRC5, BRCA1, BUB1, BUB1B, CALR, CCNA2, CCNB2, CCNE2, CCNF, CCP110, CDC20, CDC25A, CDC45, CDC6, CDCA3, CDCA4,
CDCA8, CDK1, CDKN3, CDT1, CENPA, CENPE, CENPF, CENPM, CENPN, CENPU, CEP55, CHAF1A, CIT, CKS1B, CKS2, DAPK1, DBF4, DEPDC1, DHFR, DLGAP5, DONSON, DSCC1, DTL, DUT, E2F8,
EIF5, ELANE, ESPL1, EXO1, EZH2, FANCI, FBXO5, FEN1, FOXM1, GAL, GINS1, GINS2, GINS3, GPNMB, GTSE1, H2AX, H2AZ1, HELLS, HJURP, HMGA1, HMGB2, HMGB3, HMMR, HNRNPAB, HSPA2,
IGHM, IGL, IMPA2, KCNS3, KIF11, KIF14, KIF15, KIF18B, KIF20A, KIF23, KIF4A, KIFC1, KPNA2, LIG1, LMNB1, LMNB2, LSM2, LUM, MAD2L1, MCM10, MCM2, MCM3, MCM4, MCM5, MCM6,
MCM7, MELK, MKI67, MTHFD2, MYBL2, NASP, NCAPD2, NCAPG, NCAPG2, NCAPH, NDC80, NEIL3, NEK2, NETO2, NSD2, NUSAP1, OIP5, PAXIP1, PBK, PCLAF, PCNA, PDGFRA, PHGDH, PIMREG, PLK1,
PLK4, POLA2, POLE, POLE2, PRC1, PRIM1, PRKD3, PRPS2, PSAT1, PSRC1, PTTG1, RACGAP1, RAD51, RAD51AP1, RAD54B, RANBP1, RFC4, RMI1, RNASEH2A, RRM1, RRM2, SHCBP1, SIVA1, SLC1A4, SMC2,
SMC4, SMCHD1, SPAG5, SPARC, SPC25, SPDL1, SRSF3, STMN1, SUV39H1, SYNE3, TACC3, TCL1A, TIMELESS, TK1, TLE4, TMEM47, TMPO, TMSB15A, TOP2A, TPX2, TRIP13, TRMT5, TROAP, TSPAN8, TTK,
TUBB, TUBB3, TUBB4B, TYMS, UBE2S, UBR7, USP1, VRK1, WEE1, YKT6, ZWINT
